OPTN
Homo sapiens, CM4AI KOLF21J CRISPRi Gene Perturbation Atlas, Harmonizome

Up-regulated genes (297):
AANAT, ACE2, ACSBG2, ADAD2, ADGRL2, AGR2, ALOX15B, ANGPTL8, ANKRD22, ANXA1, ANXA11, AP3S2, APOBEC3F, APOL6, AQP7, ARHGAP39, ARL13A, ARRDC5, ASB4, ASIC4, ATP13A4, ATP2B3, ATP6V0A4, BABAM1, BIK,
BKGD, BMP2K, BRICD5, BTBD16, BTNL2, BTNL8, C11orf16, C13orf46, C1GALT1C1L, C8orf74, CALU, CARD6, CASQ2, CATSPERZ, CCDC166, CCDC167, CCNYL1, CD177, CD8B2, CEMP1, CFAP299, CHRM3, CHRNA6, CHRNB2, CIB2,
CIMIP4, CLDN22, CLEC7A, CLPP, CNNM1, CNOT6, CNTF, CPLANE2, CTAGE4, CXCR6, CYP1A2, CYP2C19, CYP4B1, DDIT4, DEFB108B, DIP2A, DLK2, DNA2, DNAJC10, DNMT3L, DPY30, DQX1, DRC7, DRD2, DSG1,
DUSP29, DYNLRB1, EBI3, EDF1, EGF, EIF2S3B, ELOA2, EMP1, EQTN, ERAP2, ERCC3, F2, FAM177B, FAM181B, FAM209B, FAM237B, FAM78A, FCGR2B, FCN1, FCRLB, FGD2, FGFBP2, FHIP2A, FN3KRP, FOXR1,
FYN, FZD1, GABRA6, GAGE10, GOLGA6C, GOLGA8O, GPATCH1, GPR151, GPR4, GSG1, GTF2A1L, GTSF1, H2AC17, H4C12, HBB, HBZ, HEATR6, HIVEP1, HLA-G, HLF, HNRNPA1, HNRNPM, IER5L, IFIT1B, IL1RAPL1,
INSIG1, IRF2BP1, IRX1, ITGAM, ITLN2, ITPKA, ITPRIPL1, KCNA6, KCNA7, KCP, KDM4C, KISS1, KLF13, KLHL1, KLLN, KRTAP13-4, LAMB4, LAMP3, LGI1, LOX, LRG1, LRRC2, LRRC53, LRRC74B, LTK,
LY96, LYL1, MAFA, MAP3K7CL, MARCHF2, MARCOL, MEPE, MLC1, MMP3, MORC1, MRPL38, MS4A13, MS4A6E, MUC5B, MVP, MYZAP, MZB1, NCR1, NIBAN3, NKX6-1, NLRP12, NLRP6, NR0B1, NRAP, NSMCE3,
NWD2, OAS3, OLFML3, OPTC, OR10G4, OR1L8, OR2A25, OR2B6, OR5A2, OR6A2, OR9H1, OR9Q1, PABPC1L2A, PADI3, PASD1, PATE4, PCDHGA12, PDC, PDCD1LG2, PDE1C, PDE6C, PHF21A, PLA2G12B, PLB1, PNPLA2,
PODN, POTEI, POU3F4, PRAP1, PRDM7, PRM1, PROZ, PRR15L, PRSS55, PTDSS2, PTPN7, PYGO1, QRFPR, RASL11A, RBBP4, RBM44, RFPL2, RHO, RPS19BP1, RRAGD, RTP3, S100Z, SAA4, SAMD5, SASH3,
SCGB1A1, SCGB3A1, SCNN1G, SEC14L3, SERINC2, SERINC4, SESN3, SFSWAP, SLC15A5, SLC16A11, SLC17A3, SLC22A11, SLC22A6, SLC25A28, SLC2A2, SLC5A7, SMLR1, SNED1, SNX31, SORBS1, SP6, SPAG8, SPATA7, SPRN, STMN2,
STOML1, SUCLA2, SURF1, TAL2, TALDO1, TAS2R10, TAS2R46, TCN1, TF, TLR8, TMA7B, TMCO2, TMEM121, TMEM225B, TMEM275, TMPRSS13, TNR, TOPAZ1, TPPP3, TRIM6, TRIM71, TRIP13, TSPAN8, TSSK4, TST,
TTC9B, TUBA3E, UBE2M, UGT2B7, UQCRFS1, UTS2, VCX3A, VMO1, VSIR, WWOX, YPEL5, ZBTB16, ZBTB26, ZDHHC6, ZFYVE9, ZNF135, ZNF324B, ZNF467, ZNF697, ZNF703, ZNF835, ZNF99
